NPK76-II-72-1
Homo sapiens, Enrichr library LINCS L1000 Chem Pert Consensus Sigs

Set type: genes differentially expressed after treatment with a drug or compound
Resource: https://maayanlab.cloud/sigcom-lincs/#/Download

Up-regulated or higher (243):
TNNT1, PPIH, RAD51C, PHLDA2, DCXR, ANO3, RPA3, TPSAB1, LBR, IL1RN, LRP8, TRIM24, LCN2, STIMATE, POLE2, VBP1, SNRPF, TM7SF2, BID, GABRE, NINJ2, GAL, ANPEP, REG1A, SNRPG,
STXBP6, AUTS2, OIP5, ERI2, PPID, TUBA4A, NDUFB6, TPRKB, DBF4, AURKA, MSMO1, CFB, CCNB2, MRPL13, FAM171A1, ELOC, HP, ALDH2, INSIG1, CHI3L1, G3BP1, CCNB1, KLK7, DDX3Y, PRKAR2B,
CLIC3, LMO2, DEF8, KLK11, SYNDIG1, HMGB2, FST, PPP1R1A, PEX11A, SQLE, HTRA1, TRAPPC2L, MRPS30, RPS4Y1, FDFT1, MYCL, UFD1, SAC3D1, CCK, MYCBP, HIGD1A, PSMA6, HMGCR, LSM4, RPL26L1,
LST1, TIMM8B, LAGE3, KIF5B, NMU, PAK1IP1, VRK1, POLR2L, PSTPIP2, DHCR24, HSPA8, FADS2, RBP1, DNAJA1, THAP11, TMEM14B, TFRC, CUX2, FDPS, DACH1, KLK10, SH3GL3, ODC1, SEC23A, S100A9,
NUDT6, KPNA2, DCTN3, S100A8, RANBP6, PDCD10, CDC123, FABP6, GALNT6, KRT23, NPY1R, CKS2, FCER1A, HPCA, SIRT3, AOC1, POLR2F, GALNT1, TMEM165, SHB, SCML1, KLK6, MAD2L1, PLOD2, ACAT2,
COL10A1, GOLT1B, GCHFR, PDSS1, ATG101, DEPDC1, DEFB1, BIRC5, CYP51A1, PI3, EIF1AY, ELOVL6, RAP1B, LAMP5, NFU1, NPTX2, CMC2, AK1, NAT1, HMMR, IDI1, ADI1, KIF20A, SHQ1, TUBB4B,
MYB, RBFOX1, EMP2, NFE2, DLGAP5, MYBL1, ACLY, POLB, MRPL20, DPEP1, SAR1B, HSPE1, LSM6, FKBP14, SLC12A2, ALB, FADS1, CDKN3, SC5D, CENPU, TIMM10, IPO13, PPP2R3C, HSPA14, CBFA2T3,
TNFRSF11B, GEMIN2, WTAP, PYCARD, ENC1, SCD, CCNA2, GMPR, GLIPR1, GPR88, HAT1, NDUFA6, METTL5, GPN3, MCUB, G0S2, POP4, SERPINF1, MRPL11, UBE2S, IL1R2, DSE, KDM5D, CCDC85B, RPP38,
PTPRO, HMGB3, NUP37, CAPZA2, TUBB3, SNRNP25, PKP2, EBP, GINS2, NSDHL, UCHL3, STC2, DHCR7, HNRNPAB, LSM1, POLR3K, CLTB, SPC25, EIF2B3, RANBP1, MRPL22, ZFPM2, COMP, NPY, IDH2,
PBK, PSMA4, APOB, HMGCS1, GTF2A2, NUDT1, EMC8, STEAP1, CDC20, ELOVL5, PENK, ZBTB18, ATP5F1C, SLC25A14, ZNF423, OSBPL8, TPSB2, JPT1

Down-regulated or lower (245):
A2M, ABCA1, ABCA5, ABCG1, ABLIM1, ACTG2, ADGRF5, ADGRG6, AKAP12, AKR1B1, AKR1B10, ALDH5A1, ALDH6A1, ANK3, ANKRD10, APLP2, APOD, AQP1, AQP3, ATF3, BHLHE41, BMP2, BTBD3, BTG1, C1RL,
C1S, CAMK2N1, CAPRIN2, CCN1, CCN2, CCNB1IP1, CDIPT, CDK14, CDK5RAP3, CH25H, CLCA2, CLEC2B, COG7, COL15A1, COL4A1, COL4A2, COL4A5, COL4A6, COL7A1, COPS7A, CPNE1, CRISP3, CTSA, CTSL, CXCL13,
CXCL14, CXCL8, DEPP1, DLD, DNAJB2, DST, DUSP4, DUSP5, ECHDC2, EDEM1, EDN3, EFHC1, EGFL6, EGR1, EGR2, EHD3, EIF2S3, ERBB2, ETHE1, ETS1, FABP4, FABP7, FBN2, FCGBP, FEZ1,
FN1, FNDC3B, FOXO1, FOXO4, FRZB, FZD6, GABARAPL1, GANAB, GBP2, GDF15, GNAS, GOLGB1, GPM6B, GPNMB, GPR171, GRN, GZMA, HBP1, HEY1, HMOX1, HNRNPA1, HOPX, ID4, IFI16, IGF2BP3,
IGSF3, IKZF1, IL1A, IRS2, ISG20, ITGA3, ITK, JAG1, KAT2A, KCNJ16, KLF9, KLHL24, KRT17, KRT7, KRT81, LAMA3, LAMP3, LAX1, LBH, LIMCH1, LPCAT1, LPP, LY75, MAGEA3, MAGEA6,
MAN1C1, MAOA, MARF1, MATN2, MCCC1, MGLL, MIA, MMP7, MOXD1, MSX1, MTMR11, MXI1, MXRA5, MYC, NAV2, NBPF10, NDNF, NDRG1, NES, NFASC, NID1, NISCH, NPIPB3, NRCAM, OGT,
OLFML2A, OSBPL10, PACSIN2, PALLD, PBX1, PBXIP1, PDE4D, PDGFD, PGAP3, PHC1, PIP, PLAT, PLCE1, PLCG1, PLEKHA5, PLEKHB1, PLPP3, PLXNA1, PNMA2, PNMA8A, POSTN, POU2AF1, PPFIBP2, PRAF2, PRAME,
PTCH1, PTHLH, PTPRZ1, RAB38, RABGAP1L, RAI14, RALGDS, RAP1GAP, RASSF2, RCAN1, RELB, RGL2, RND3, RNF167, RNMT, RRAGD, SAT1, SCG2, SCGB1A1, SDC4, SEC14L1, SEMA5A, SFRP1, SFTPC, SLAMF7,
SLC6A8, SLC75A1, SMC1A, SMPDL3A, SPARCL1, SPATA20, SPP1, SPRED2, SPRY2, SRPX, STON1, STX16, SWAP70, SYNE2, SYNM, TACSTD2, TAF1D, TARBP1, TBX3, TCIM, TFPI, TFPI2, TGFB1I1, TGIF1, TGM2,
THBD, TKT, TNFRSF1A, TNFSF10, TNS3, TP63, TPBG, TPD52, TPP1, TRAF3IP2, TRAF5, TRIB1, TSC22D1, TSPAN7, VAT1, VLDLR, WDR45, WDTC1, WEE1, XPO7
